NEK4 knockdown 96h HEPG2
Homo sapiens, Enrichr library L1000 Kinase and GPCR Perturbations

Set type: genes differentially expressed after knockdown, knockout, mutation or overexpression of the named gene
Resource: https://clue.io/

Up-regulated or higher (300):
ABCC5, ABCD1, ADAM11, ADAM20, ADAM30, AGFG2, APBA1, AQR, ARHGEF15, ARIH1, ASCL3, ASMTL-AS1, ASTN1, AVP, BACE2, BCL2L10, BMP8B, BORCS8, BRSK2, BTN2A3P, C14ORF56, C5AR2, CACNA1B, CACNA1E, CACNA1G,
CAMK1G, CAPN11, CCDC85B, CCNP, CDH8, CDK13, CDKL2, CDKN2A-AS1, CDON, CEP250, CEP350, CFAP74, CHEK2, CHRND, CHRNE, CLCN1, CLDN11, CMKLR1, CNGA1, CNGB1, COPS2, CPLANE2, CPNE7, CREM, CRTC1,
CRYBB3, CRYGA, CRYGC, CSN2, CUL4A, CYP2F1, DAB1, DAGLA, DCC, DEFB126, DGCR5, DISC1, DKFZP434A062, DLGAP1, DLX4, DMC1, DNAH2, DNAH3, DRD3, EDA, EDRF1, EED, EEF1AKMT2, EFCC1, EFNA2,
EIF2B4, ELK1, EMX1, EPHB2, ERC2-IT1, ERN1, ESS2, ETV2, EXOG, EYA3, FAM110D, FAM224A, FBXL18, FBXO38, FEM1B, FFAR3, FGF6, FOXB1, FOXD2, FOXD3, FSTL4, GART, GDF15, GGTLC2, GIPR,
GJC2, GLRA1, GNAT1, GP9, GPATCH4, GPR3, GPR4, GPR50, GRID2, GRIK4, GRIN1, GSN-AS1, GSTT4, H1-1, H2AC17, H2AC4, H2BC15, H3-4, HAPLN2, HERC4, HLA-DOA, HOXB8, HTR1A, HTR5A, IFNA21,
IFNA6, IKBKB, IL10, IL18BP, IL36A, INCENP, INPP4A, INTS14, IPPK, ISG20L2, JAK3, KANSL3, KCNA6, KCNAB3, KCNC2, KCNC3, KCND1, KCNN1, KCNQ4, KIF17, KIR2DL1, KIR2DL3, KIR2DL4, KIR2DS1, KIR3DL3,
KIR3DX1, KLF15, KNL1, KRTAP5-9, LAGE3, LCMT2, LENEP, LETM1, LFNG, LOC100129648, LOC100131532, LOC100507164, LOC647070, LOC730227, LPCAT3, LRRC3, LRRC37BP1, LRTM1, LY9, MAGEC3, MAPK4, MAU2, MBTPS1, MEF2C, MIP,
MTF1, MTHFR, MTNR1B, MUSK, MYOG, NAA50, NEU3, NEUROD2, NEUROG1, NEUROG3, NFKB2, NOS1, NPPA, NPY2R, OBSCN, OPRD1, OR10C1, OR1D2, OR2H1, OR7C1, OTOF, P2RX6, PAX7, PCDHGC3, PDE1B,
PDE7B, PDZD7, PFKFB4, PHAF1, PHF8, PHKG1, PHLDB1, PIK3R4, PIWIL2, PLA2G2E, PLEKHH3, PMFBP1, POU3F3, POU6F1, PPIL2, PPP1R37, PRKCG, PRKN, PRLH, PRRG2, PSMD9, PTCH2, PTPRT, PVT1, QPCTL,
RABEP2, RAE1, RAX, RCVRN, RDH8, REL, RFX1, RHO, RIF1, RORB, RPAP3, RPS27, RPS2P45, RPS3A, RUNX2, RXFP3, S1PR5, SCAND2P, SCIN, SCN10A, SDHB, SEC14L3, SEMA7A, SHOX, SLC13A2,
SLC19A4P, SLC22A14, SLC24A2, SLC38A7, SLC7A4, SLC9A5, SMAD3, SPTBN4, SSTR4, SSX3, ST6GALNAC2, STX6, SYT5, TACR1, TAF6L, TAOK2, TAS2R8, TBC1D29P, TBX1, TBX5, TBX6, TCF25, TCP10L3, TEX13B, TMC7,
TMEM121, TNR, TRBC2, TRIM48, TRIM62, TRIP11, TRPC7, TSPY1, UNC93B1, VENTXP1, WDR4, WIF1, WNT10B, WNT16, WNT2B, XCR1, YTHDC1, YY1, ZBTB44, ZNF154, ZNF208, ZNF335, ZNF556, ZNF614, ZNF771

Down-regulated or lower (300):
NUDT13, TBC1D1, RPLP0, MLL4, TADA3, SOX14, ANKRD1, RNLS, CHRNB3, LMAN2, RPL21, AP4E1, GFM1, NACA4P, TTLL4, PAPOLB, CBX8, KIF25-AS1, CYCS, CRACDL, AP4S1, TLL1, UBA7, MAL, MOGAT2,
GJA9, TRIM52, RPS20, RPS6, TAS2R1, GCGR, RPS14, LAP3, PRKCA, GFER, H4C13, SMAD9, MGAT4C, CDY1, RBP3, EEF1B2, IFNA2, LDHAL6B, AGBL3, RAD17, TEX15, CEP131, ZMYM5, LOC100507630, BPESC1,
CRELD1, PFDN6, IL2, BBS9, TEX261, CDADC1, RPL12, CNOT4, CUL9, PDE6H, CDHR2, ZNF362, CENPO, ZIM2, SYCE1L, MARS1, RPL39, PSORS1C1, TYMS, TUBA1A, AIMP2, CHMP3, HRH4, SHCBP1L, ADGRV1,
CCN2, LOC1720, NIPSNAP1, RPL29, RNF8, RABL3, SHMT2, RPS23, IDH3B, CTDSPL, PCDHB11, TRIM23, MYH15, OPRM1, LOC282997, FBXO4, BAIAP2L2, AARS1, TRPM1, PAK2, RPL7A, TAF13, PPBPP2, PARD6A, PCDHB13,
BLOC1S1, MED25, IFT38, MRTFA, MED8, CCHCR1, TIMP1, FOXA2, GRM1, KRT8, RPL24, NOP14-AS1, LCAT, SPIDR, CDK7, ABCD2, CALM2, TTC31, ARHGEF11, PIK3CB, CYLC2, CRYBB2, SMIM2, HFE, RPL19,
PRELID3A, RMND5B, ZNF484, PBOV1, TRPC5, GNAS, CFAP43, DPYSL2, MATN3, DOLPP1, S100A5, TRMT44, KCNA10, SERGEF, KRTAP9-9, RPL30, RPSA, SBSPON, AP3B1, KRTAP1-3, GPR32, PADI4, SMARCAL1, PCDHA2, VCPIP1,
SPAM1, SYCP1, ATF4, PHF7, GRM6, EIF2S2, KDELR2, PCYT1A, MPL, OR2J2, BLVRA, ABRAXAS2, SLC6A2, ZNF214, IPO8, ZSCAN9, ZFPL1, MLNR, TCP10L, PPY, PSMG2, PLCH1, STAG3L4, LILRB3, RBBP9,
INVS, RPL22, RPS10, OR1F2P, UBQLN3, ANKRD36BP2, MAP1S, MCF2L2, COPG1, LOC400084, HOXD12, NMT1, RGS11, GPR85, FAM13C, USP29, QTGAL, RPL7, RASSF8, RSU1, ARMCX4, PDE6C, IFT122, AIPL1, TRPM3,
KIAA1654, TUBB7P, TPT1, SUPT20H, BTF3, NAGLU, ZBTB14, HSPB1, TOP3A, IFT54, PPP4R4, ITGB1, ARHGAP1, PCDHB17P, ZCCHC4, P2RX3, MT4, POU1F1, PRLR, ZNF780B, GUCA1B, TNNI3K, PCDHA9, EVI5, NDUFAF5,
CPLX2, IL17RC, HNF1A, TAS2R10, GP6, TSPAN2, VGLL4, ZNF16, MAVS, MYO1A, OR2F2, BRD8, OSGIN2, NPVF, SLC25A31, COL8A1, MATCAP2, ZNF696, KRT37, TUT1, OARD1, FN3KRP, BIN3-IT1, PTPN6, STAMBP,
ZNF391, URI1, TAFAZZIN, PDC, RBMS2, MYO7B, LINC00837, NSA2, TUBA1C, EFCAB6, PTPN1, PRDM16, MROH9, RPS4X, LILRA3, TMPRSS5, FOXN2, CACNA2D1, SPRYD7, XYLB, PYCR1, FCGR1A, CLUL1, FKBPL, MC2R,
SLC25A30, GAPDH, ZFP2, CIZ1, RPS19, WDTC1, HEMK1, LINC01963, ZNF221, ALX3, RCAN3, ARMC8, MYLK3, NPM1, TXNRD2, IGF2R, ZNF234, VPS16, HEXA, PRDM9, PCYT1B, LRRTM4, GARS1, PCDHB6, TIGD6
